Set: calcium pantothenate-4189
Species: Homo sapiens
Database: Harmonizome dataset CMAP Signatures of Differentially Expressed Genes for Small Molecules
Set type: small molecule perturbation
Association: gene-small molecule associations by differential expression of gene following small molecule perturbation
Measurement: gene expression by microarray

Increased expression (96):
AAK1 ADRA1A AIRE APC ARHGEF2 ARID3A ATF7IP BACH1 BAZ2A BBLN BST1 BTN3A2 CA12 CACNG1 CCKAR CD28 CEL CHAD CLTA CRISP2 CYP2J2 CYP2W1 DAPK2 DGCR11 DIAPH2
EDN3 ENOX1 EPHA1 ESR1 ETNK2 FBXO22 FGL1 FRMD4A FZD10 GDF5 HBB HCN4 HPSE2 HSD3B2 IL12B IPCEF1 KLF6 KLHL22 LARGE1 MAPK8IP3 MEF2D MINDY1 MMP16 MMP25 MPPE1
MTRF1L MYH11 MYO1B MYRF NAB1 NPC1 NRP2 OPRL1 OR12D3 OVOL2 PBRM1 PBXIP1 PKD2L2 PRB4 PRKAR1B PRKCA PTBP3 RAB26 RAB36 RAG2 RARA RASSF9 RIN3 RPLP2 RRP12
RYR2 SELP SERPINB3 SEZ6L SLC45A2 SYK TAOK1 THOC5 TLE4 TLX3 TRH TRMO TRPC2 TRPM3 TSGA10 TSR3 VAV2 VHL WNK1 ZEB2 ZFP36L2

Decreased expression (94):
HNRNPA3P1 LIFR IFNAR1 SLN GID4 NOL10 MXD3 TMEM209 HOXA6 PBOV1 CLDN1 ASPHD1 METTL25B PTPRCAP GPATCH2L ST8SIA5 MRNIP PWAR5 AFF4 TMEM40 ALS2CL PLA2G7 STAB2 AFAP1 GTF3C5
KIAA0513 EGFL7 RPL23AP32 H2BC15 KCNF1 MYOZ3 ARHGEF26 CATSPERZ USP5 TRAF2 BTF3P12 SUGCT IFI6 HSPA1L NBEAL2 POM121 KANSL1L ABCA3 FKRP VGF PALMD RNF126P1 TMEM8B FRMPD1 RAB40A
OR1G1 MTCP1 C3orf36 ZNHIT2 CYP4F11 PAIP2B EFNA3 VGLL3 FOXC1 H3C7 NPFFR1 ZNF710 ANKFY1 ACVR2B BCAS3 SCG5 MRAS ZNF816 AP1M2 ZNF225 PPP4R3B RIN1 MANBA FBXW7 IPO8
RSPH14 CLTCL1 ZNF446 C8A CNN1 CAMTA2 ADTRP GRAMD1C ABCA7 IDI2-AS1 ANKRD2 AGMAT ADCY6 OTOF MRM1 PDE8B SAYSD1 KRT8P12 IKZF5
